Organism: Homo sapiens
Source: Harmonizome dataset NIBR DRUG-seq U2OS MoA Box Gene Expression Profiles
Set type: drug perturbation
Association: gene-drug perturbation associations by differential expression of gene following drug perturbation
Measurement: gene expression by RNA-seq

Increased expression (7):
RPL35, BLVRB, RPS14, PTRHD1, LGALS1, CCT7, RPS21

Gene set: AE-63-ST43_1uM
Dose=1uM, Ipsapirone, HTR1A agonist;ADRA1B gene modulator;5-HT1A Receptor Agonists targeting ADRA1B, HTR1A (Novartis, 56971)
Link: https://pubchem.ncbi.nlm.nih.gov/compound/56971
